Gene set: Tolimidone
Species: Homo sapiens
Database: Enrichr library Proteomics Drug Atlas 2023
Set type: proteins whose abundance changes after treatment with a compound
Resource: https://www.nature.com/articles/s41587-022-01539-0

Up-regulated or higher (143):
- ENPP5 (ectonucleotide pyrophosphatase/phosphodiesterase family member 5)
- HYAL2 (hyaluronidase 2)
- TFR2 (transferrin receptor 2)
- CELSR3 (cadherin EGF LAG seven-pass G-type receptor 3)
- FGFBP1 (fibroblast growth factor binding protein 1)
- RWDD2B (RWD domain containing 2B)
- PAK5 (p21 (RAC1) activated kinase 5)
- CDC37 (cell division cycle 37, HSP90 cochaperone)
- CNTLN (centlein)
- TNFAIP1 (TNF alpha induced protein 1)
- SRD5A3 (steroid 5 alpha-reductase 3)
- ATP9B (ATPase phospholipid transporting 9B)
- TMEM62 (transmembrane protein 62)
- ZNF808 (zinc finger protein 808)
- KRTCAP3 (keratinocyte associated protein 3)
- SLC25A52 (solute carrier family 25 member 52)
- PCGF5 (polycomb group ring finger 5)
- NHP2 (NHP2 ribonucleoprotein)
- WDR24 (WD repeat domain 24)
- BSPRY (B-box and SPRY domain containing)
- LAPTM4A (lysosomal protein transmembrane 4 alpha)
- ZNF197 (zinc finger protein 197)
- PLA2G4A (phospholipase A2 group IVA)
- ATF1 (activating transcription factor 1)
- TRMO (tRNA methyltransferase O)
- ZFHX2 (zinc finger homeobox 2)
- FOSL1 (FOS like 1, AP-1 transcription factor subunit)
- CCDC32 (coiled-coil domain containing 32)
- ASB13 (ankyrin repeat and SOCS box containing 13)
- TSLIG1 (tRNA splicing ligase complex subunit 1)
- YBX3 (Y-box binding protein 3)
- DGKE (diacylglycerol kinase epsilon)
- UBE2W (ubiquitin conjugating enzyme E2 W)
- SLC1A3 (solute carrier family 1 member 3)
- BRWD3 (bromodomain and WD repeat domain containing 3)
- HSD17B12 (hydroxysteroid 17-beta dehydrogenase 12)
- RBMS1 (RNA binding motif single stranded interacting protein 1)
- PRKX (protein kinase cAMP-dependent X-linked catalytic subunit)
- TIMM17B (translocase of inner mitochondrial membrane 17B)
- ATPAF2 (ATP synthase mitochondrial F1 complex assembly factor 2)
- ZDHHC8 (zDHHC palmitoyltransferase 8)
- ZNF277 (zinc finger protein 277)
- DEDD (death effector domain containing)
- COX10 (cytochrome c oxidase assembly factor heme A:farnesyltransferase COX10)
- SUOX (sulfite oxidase)
- ZNF746 (zinc finger protein 746)
- NOMO1 (NODAL modulator 1)
- DENND3 (DENN domain containing 3)
- MLLT1 (MLLT1 super elongation complex subunit)
- TRIM23 (tripartite motif containing 23)
- NAT1 (N-acetyltransferase 1)
- RNFT2 (ring finger protein, transmembrane 2)
- UQCR10 (ubiquinol-cytochrome c reductase, complex III subunit X)
- VASN (vasorin)
- H3-3A (H3.3 histone A)
- MEGF8 (multiple EGF like domains 8)
- FAM124A (family with sequence similarity 124 member A)
- MRPS12 (mitochondrial ribosomal protein S12)
- EREG (epiregulin)
- ALKBH2 (alkB homolog 2, alpha-ketoglutarate dependent dioxygenase)
- NEIL1 (nei like DNA glycosylase 1)
- ZNF436 (zinc finger protein 436)
- DEAF1 (DEAF1 transcription factor)
- ZNF227 (zinc finger protein 227)
- PLA2G12A (phospholipase A2 group XIIA)
- GALNT18 (polypeptide N-acetylgalactosaminyltransferase 18)
- ITPR2 (inositol 1,4,5-trisphosphate receptor type 2)
- ODC1 (ornithine decarboxylase 1)
- ANKRD22 (ankyrin repeat domain 22)
- SBNO2 (strawberry notch homolog 2)
- SHCBP1 (SHC binding and spindle associated 1)
- TMEM230 (transmembrane protein 230)
- RNF126 (ring finger protein 126)
- DDX11 (DEAD/H-box helicase 11)
- RAB40C (RAB40C, member RAS oncogene family)
- MATR3 (matrin 3)
- SEZ6L2 (seizure related 6 homolog like 2)
- ZNF319 (zinc finger protein 319)
- RHOD (ras homolog family member D)
- TVP23C (trans-golgi network vesicle protein 23 homolog C)
- DCLRE1B (DNA cross-link repair 1B)
- MRPL54 (mitochondrial ribosomal protein L54)
- PRDM16 (PR/SET domain 16)
- GPR161 (G protein-coupled receptor 161)
- TEAD2 (TEA domain transcription factor 2)
- CLUH (CLUH binding protein of NUMT mRNA)
- ACSL6 (acyl-CoA synthetase long chain family member 6)
- VMA21 (vacuolar ATPase assembly factor VMA21)
- SKP2 (S-phase kinase associated protein 2)
- PTAR1 (protein prenyltransferase alpha subunit repeat containing 1)
- INPP5J (inositol polyphosphate-5-phosphatase J)
- PHF19 (PHD finger protein 19)
- METTL8 (methyltransferase 8, tRNA N3-cytidine)
- PARPBP (PARP1 binding protein)
- TCF7L2 (transcription factor 7 like 2)
- DNAH9 (dynein axonemal heavy chain 9)
- CFAP58 (cilia and flagella associated protein 58)
- PIP5K1A (phosphatidylinositol-4-phosphate 5-kinase type 1 alpha)
- WDR7 (WD repeat domain 7)
- CAPZB (capping actin protein of muscle Z-line subunit beta)
- EPHB4 (EPH receptor B4)
- LAMA2 (laminin subunit alpha 2)
- USP48 (ubiquitin specific peptidase 48)
- ZXDC (ZXD family zinc finger C)
- FAM135A (family with sequence similarity 135 member A)
- HNRNPK (heterogeneous nuclear ribonucleoprotein K)
- COMMD10 (COMM domain containing 10)
- ALPK1 (alpha kinase 1)
- LYST (lysosomal trafficking regulator)
- GALNT11 (polypeptide N-acetylgalactosaminyltransferase 11)
- CLASRP (CLK4 associating serine/arginine rich protein)
- ZCCHC10 (zinc finger CCHC-type containing 10)
- IL6ST (interleukin 6 cytokine family signal transducer)
- METAP2 (methionyl aminopeptidase 2)
- LAMP2 (lysosome associated membrane protein 2)
- SIGIRR (single Ig and TIR domain containing)
- PRSS12 (serine protease 12)
- MICOS10 (mitochondrial contact site and cristae organizing system subunit 10)
- CCDC25 (coiled-coil domain containing 25)
- SCARA3 (scavenger receptor class A member 3)
- TASP1 (taspase 1)
- ACTN3 (actinin alpha 3)
- RPS26 (ribosomal protein S26)
- TPK1 (thiamin pyrophosphokinase 1)
- GGPS1 (geranylgeranyl diphosphate synthase 1)
- CCDC28A (coiled-coil domain containing 28A)
- SELENOH (selenoprotein H)
- ZBED2 (zinc finger BED-type containing 2)
- TMEM120A (transmembrane protein 120A)
- ENDOV (endonuclease V)
- KCTD2 (potassium channel tetramerization domain containing 2)
- PIP (prolactin induced protein)
- KMT5C (lysine methyltransferase 5C)
- AP4S1 (adaptor related protein complex 4 subunit sigma 1)
- MCPH1 (microcephalin 1)
- ITGB1 (integrin subunit beta 1)
- CCND3 (cyclin D3)
- CYCS (cytochrome c, somatic)
- LASP1 (LIM and SH3 protein 1)
- INVS (inversin)
- PKLR (pyruvate kinase L/R)
- SETD5 (SET domain containing 5)
- ZNF195 (zinc finger protein 195)

Down-regulated or lower (147):
- ABCC9 (ATP binding cassette subfamily C member 9)
- ABTB2 (ankyrin repeat and BTB domain containing 2)
- ACTBL2 (actin beta like 2)
- ACTL8 (actin like 8)
- ACTN4 (actinin alpha 4)
- ACTR1B (actin related protein 1B)
- ANGPTL4 (angiopoietin like 4)
- ANKRD18B (ankyrin repeat domain 18B)
- ARNT2 (aryl hydrocarbon receptor nuclear translocator 2)
- ATL1 (atlastin GTPase 1)
- ATP5F1D (ATP synthase F1 subunit delta)
- AZGP1 (alpha-2-glycoprotein 1, zinc-binding)
- B2M (beta-2-microglobulin)
- BAK1 (BCL2 antagonist/killer 1)
- BHLHA15 (basic helix-loop-helix family member a15)
- BHLHE40 (basic helix-loop-helix family member e40)
- BID (BH3 interacting domain death agonist)
- BRD7 (bromodomain containing 7)
- C7 (complement C7)
- CABLES2 (Cdk5 and Abl enzyme substrate 2)
- CBFA2T2 (CBFA2/RUNX1 partner transcriptional co-repressor 2)
- CCDC91 (coiled-coil domain containing 91)
- CCN2 (cellular communication network factor 2)
- CDC26 (cell division cycle 26)
- CDCA4 (cell division cycle associated 4)
- CENPP (centromere protein P)
- CLCN2 (chloride voltage-gated channel 2)
- CLIP4 (CAP-Gly domain containing linker protein family member 4)
- CLTA (clathrin light chain A)
- COL6A3 (collagen type VI alpha 3 chain)
- COPRS (coordinator of PRMT5 and differentiation stimulator)
- CRCP (CGRP receptor component)
- CSTF2 (cleavage stimulation factor subunit 2)
- CYB5A (cytochrome b5 type A)
- DCAF5 (DDB1 and CUL4 associated factor 5)
- DENND4B (DENN domain containing 4B)
- DES (desmin)
- DNAH5 (dynein axonemal heavy chain 5)
- DNAJB5 (DnaJ heat shock protein family (Hsp40) member B5)
- DOHH (deoxyhypusine hydroxylase)
- DOLK (dolichol kinase)
- DYNLT3 (dynein light chain Tctex-type 3)
- EIF1AX (eukaryotic translation initiation factor 1A X-linked)
- ELL3 (elongation factor for RNA polymerase II 3)
- EPHA4 (EPH receptor A4)
- EWSR1 (EWS RNA binding protein 1)
- FAM219B (family with sequence similarity 219 member B)
- FARP2 (FERM, ARH/RhoGEF and pleckstrin domain protein 2)
- FBLIM1 (filamin binding LIM protein 1)
- FBXO41 (F-box protein 41)
- FBXW2 (F-box and WD repeat domain containing 2)
- FURIN (furin, paired basic amino acid cleaving enzyme)
- GALNT5 (polypeptide N-acetylgalactosaminyltransferase 5)
- GID8 (GID complex subunit 8 homolog)
- GON7 (GON7 subunit of KEOPS complex)
- GSE1 (Gse1 coiled-coil protein)
- HAL (histidine ammonia-lyase)
- HAUS7 (HAUS augmin like complex subunit 7)
- HINT3 (histidine triad nucleotide binding protein 3)
- HRH1 (histamine receptor H1)
- HSBP1 (heat shock factor binding protein 1)
- HSH2D (hematopoietic SH2 domain containing)
- INAVA (innate immunity activator)
- JPT1 (Jupiter microtubule associated homolog 1)
- KCNAB2 (potassium voltage-gated channel subfamily A regulatory beta subunit 2)
- KDM5B (lysine demethylase 5B)
- KLHL25 (kelch like family member 25)
- KLK6 (kallikrein related peptidase 6)
- KMT2B (lysine methyltransferase 2B)
- KPNA5 (karyopherin subunit alpha 5)
- KPTN (kaptin, actin binding protein)
- L3MBTL2 (L3MBTL histone methyl-lysine binding protein 2)
- LGALSL (galectin like)
- LRFN3 (leucine rich repeat and fibronectin type III domain containing 3)
- LSM3 (LSM3 homolog, U6 small nuclear RNA and mRNA degradation associated)
- LYSMD3 (LysM domain containing 3)
- MAGEF1 (MAGE family member F1)
- MAPK12 (mitogen-activated protein kinase 12)
- MAPKBP1 (mitogen-activated protein kinase binding protein 1)
- MERTK (MER proto-oncogene, tyrosine kinase)
- METAP1D (methionyl aminopeptidase type 1D, mitochondrial)
- MIEN1 (migration and invasion enhancer 1)
- MISP3 (MISP family member 3)
- MSH5 (mutS homolog 5)
- NCOA1 (nuclear receptor coactivator 1)
- NDRG2 (NDRG family member 2)
- NR1D2 (nuclear receptor subfamily 1 group D member 2)
- OPHN1 (oligophrenin 1)
- OTULIN (OTU deubiquitinase with linear linkage specificity)
- PABPN1 (poly(A) binding protein nuclear 1)
- PACRGL (parkin coregulated like)
- PARD6A (par-6 family cell polarity regulator alpha)
- PES1 (pescadillo ribosomal biogenesis factor 1)
- PGGHG (protein-glucosylgalactosylhydroxylysine glucosidase)
- PISD (phosphatidylserine decarboxylase)
- PLA2G6 (phospholipase A2 group VI)
- PLEKHA4 (pleckstrin homology domain containing A4)
- POLR2I (RNA polymerase II subunit I)
- POLR2M (RNA polymerase II subunit M)
- POMT2 (protein O-mannosyltransferase 2)
- PPP1R11 (protein phosphatase 1 regulatory inhibitor subunit 11)
- PRAME (PRAME nuclear receptor transcriptional regulator)
- PSAP (prosaposin)
- PSMB9 (proteasome 20S subunit beta 9)
- PXDN (peroxidasin)
- RAD52 (RAD52 DNA repair protein)
- RCAN1 (regulator of calcineurin 1)
- RELCH (RAB11 binding and LisH domain, coiled-coil and HEAT repeat containing)
- RNASEH2C (ribonuclease H2 subunit C)
- RNF130 (ring finger protein 130)
- RPE (ribulose-5-phosphate-3-epimerase)
- RUFY3 (RUN and FYVE domain containing 3)
- RUNDC1 (RUN domain containing 1)
- SAMD4A (sterile alpha motif domain containing 4A)
- SBSN (suprabasin)
- SF1 (splicing factor 1)
- SH3YL1 (SH3 and SYLF domain containing 1)
- SLC16A7 (solute carrier family 16 member 7)
- SLC19A2 (solute carrier family 19 member 2)
- SLC6A17 (solute carrier family 6 member 17)
- SNTB1 (syntrophin beta 1)
- SPEG (striated muscle enriched protein kinase)
- SPTBN5 (spectrin beta, non-erythrocytic 5)
- SRCIN1 (SRC kinase signaling inhibitor 1)
- STMN1 (stathmin 1)
- SUCO (SUN domain containing ossification factor)
- SYTL1 (synaptotagmin like 1)
- TEDC1 (tubulin epsilon and delta complex 1)
- TGFB1I1 (transforming growth factor beta 1 induced transcript 1)
- TIMM22 (translocase of inner mitochondrial membrane 22)
- TIMP1 (TIMP metallopeptidase inhibitor 1)
- TMSB10 (thymosin beta 10)
- TNFRSF12A (TNF receptor superfamily member 12A)
- TOR2A (torsin family 2 member A)
- TP73 (tumor protein p73)
- TRMT2B (tRNA methyltransferase 2B)
- TTC9C (tetratricopeptide repeat domain 9C)
- TTLL4 (tubulin tyrosine ligase like 4)
- TUB (TUB bipartite transcription factor)
- TWSG1 (twisted gastrulation BMP signaling modulator 1)
- UBE2L6 (ubiquitin conjugating enzyme E2 L6)
- UBQLN2 (ubiquilin 2)
- UNC93B1 (unc-93B1 regulator of TLR signaling)
- YPEL5 (yippee like 5)
- ZC3H14 (zinc finger CCCH-type containing 14)
- ZNF100 (zinc finger protein 100)
- ZNF581 (zinc finger protein 581)
